Gene list: Mdux Dux4 Mervl Hervl GSE85627 5
Species: Mus musculus
Database: Enrichr library RNAseq Automatic GEO Signatures Mouse
Study: GSE85627
Set type: genes differentially expressed between conditions of a GEO RNA-seq study

Up-regulated or higher (250):
Aspa, Zscan4e, Arid3b, Ubqln2, Arid1a, CAAA01093181.2, Pycr1, Ago1, Rpl3-ps1, Gm12191, Kmt2b, Kmt2d, Atf7, Ubap2l, BC005537, Ctdnep1, Gm5537, Sp2, GM10974, Sec24b, Xlr3a, Gm6685, Gm4332, GM15662, Xlr4a, Mlxip,
Gm13169, Vamp2, Dazap2, Fblim1, Srrm2, Abitram, Zfp609, Cramp1, Prr12, Prrc1, Ubr4, RP23-402O17.1, Eno1, Tmem184b, Rpl35, Creb3l2, Bcl9, Zfp395, Wnk1, Fam53c, Cxcl15, Gm12896, Kdm6b, Gm12033, Patl1,
Pom121, Dppa5a, Zbtb34, Gm6565, mt-Nd4l, Iqsec1, Ctnnd1, Gm12895, Susd6, Frrs1, Prr23a3, Cd84, Mbd6, Ceacam20, Gm12671, Acsf2, Erh, Usp17le, Rnaset2a, Polr2l, Gm12481, Spred2, Nid1, Apobec3, Mrpl23-ps1,
Adgrl3, Atn1, Zc3hav1l, Adam19, Dvl3, Brd4, Trav5-2, Rnf44, G430049J08Rik, Rpl22l1, Rpl31-ps8, Ncoa6, Fbrs, Gm10123, Proser1, Gprc5a, Gm28503, Gm44245, Ppard, Parvb, Polr2a, Ifit1bl2, Aak1, Gpx3, mt-Atp8,
Ep300, Usf3, Obox4-ps21, Atp5mf, Foxk1, Ankrd52, Xlr3b, Ncstn, Zdhhc9, Mrtfb, Zscan4b, Snurf, Fn1, Ccdc97, Cdkn1a, Elf4, Tcf7l1, 2310061I04Rik, Setd1b, Ddr2, Wiz, Mef2d, Zfhx2, Rpl27-ps3, Gm12790,
Ylpm1, Rreb1, Ctdsp2, Gpc4, Hmgn2-ps, Mid1, Uba52rt, Srcap, Tram2, BC035947, Sap130, Zmiz1, Pogz, Gm15387, Gm5559, Bglap3, Raver1, Satb2, Slc29a3, Ubap2, Aoah, Rpl15-ps6, Sms-ps, Arhgdia, Obox4-ps19,
Gigyf1, R3hdm2, Gm21060, Hspg2, Crtc2, Wipf2, Myadm, Obox4-ps28, Etnk1, Atxn2l, Ucp2, S100a11, mt-Cytb, Rps7, Laptm5, GM20390, Rere, Rps12, Atp6v0c-ps2, Gm10146, Pcgf2, Ltbp4, Plagl2, Zfp385a, Pgam1-ps2,
Gm10359, Tns1, Atp5mc3, Arhgap21, Angel1, Copz1, Ripor1, Tgoln1, Cyp2b23, Nhsl3, mt-Nd2, Hsd17b14, Slc1a5, Gm13245, Tcstv6a, Amd2, Gm20605, Mroh2a, Ak4, Srebf2, Tead1, Fntb, Tpp1, Plagl1, Tcte2,
Nfic, Setd1a, Tmem131, Slc35d1, Ptpn23, Gm21742, Eif4ebp2, Kirrel1, Ccnk, Wasf2, AU018091, Zmiz2, Arl14epl, Prkaca, Kmt2a, Obox4-ps20, RP23-325D10.3, Rps25, Phc1, Mnt, Gltp, Ly6a, Xlr3c, Gm5641, Mt2,
Zfp36l1, Mospd3, Rpl15-ps2, Atg13, Rpl37, Plbd2, Sfxn3, Sh3gl2, Stk40, Prrc2a, Rnf10, Zmat3, Adgrg6, Sall1, mt-Co2, mt-Nd4, Baz2a, Slc9a1, Cox6b2, Ulk1, Gm12070, Gm15501, Gm2855, Bcorl1

Down-regulated or lower (250):
Gm9521, Ahcy, Gm5575, Trim71, Rpl27a-ps2, Gm6445, Plekha3, Gm8494, Gm28437, Rps25-ps1, Eif5al3-ps, Rpl37rt, Zfp960, Gm6750, Vmn2r55, Lhfpl4, H2bc6, Gm10145, H3c2, Rplp0-ps1, Uimc1, H2-T7, H2ac12, HIST1H2AP, Rtraf-ps,
Tcstv1b, Mplkipl1, Eef1akmt2, Mrpl23, Gm6982, Zfp967, Gm15452, H3c6, Eif4a-ps4, Zfp989, H2bc9, Gm7463, Zfp978, Mdm4-ps, Gm20657, Gm6206, Usp50, Tmc5, Ndufb4, Rpl36-ps12, Rpl3, Tma7, Gm10323, Grk1, H2bc15,
Gm13136, Gm6039, GM20678, Zfp969, Gm13233, D130007C19Rik, Rps15a-ps5, H3c8, Pakap, Gm13453, Ndufa11b, Gm10259, Gm10156, Rbm8a2, Gm8209, H4c14, Gm8797, Actb, 1700018M17Rik, H4c17, H1f1, Prkn, Gm45038, Gm7224, Gm13461,
Glrb, H4c1, H2ac25, Gm14165, Actb-ps1, Or5au1, Zfp488, Gm21244, H2ac6, Gm11977, Cdc50c, Dennd1b, Gm13690, H2ac15, H2ac22, 5730507C01Rik, H2ac11, Zfp970, Gm9794, Zfp994, H1f5, Kansl2-ps, Slc38a6, Rbx1-ps, Gm13135,
Csnk2a1-ps3, Tapbpl, H4c9, Tulp1, Utp14b, Gm21769, Nphs1, Sag, Gm15772, Zfp986, Zfp982, Gm5288, Gm12420, Macir, Snf8, Gm6158, Gm15542, H2ac20, Nmnat1, Vamp3, Bloc1s2-ps, Erhrt-ps, Dpysl2, Gm44715, Rpsa-ps12,
Ccdc107, H4c2, Gm14058, RP23-179K7.3, Churc1, Gm6210, Gm7899, Gm6969, H1f3, H1f4, Cd40, Ap2m1-ps, Zfp1009, Igfbp4, H2ac1, Gm4987, Spaar, Gm14094, Gm43110, H2ac4, Gm21596, Gm14388, H4c4, Gm9892, Zbtb45,
H4c3, Tmt1a3, Zfp534, Rpl35rt, Siglec1, Gm6123, Chpt1, Lin28a, H2af-ps2, Rpl30-ps3, Gm14176, Gm35106, Rpl29, Gm8750, Gm6916, H2ac19, Rpl23a-ps3, Gm8355, Gm4750, Gm12583, H2bc7, Unc13d, Gm12696, Gm9385, Zfp965,
H1f2, Gm5459, Gm8935, Synb, Exoc8, Gm15645, Rplp0, Rps15a-ps7, H3c11, Rlim, H3c4, Gm8141, H2ac13, Kdm5d, Gm3436, Gm15427, H3c1, Gm10135, Hddc3, Rps3a1, H2ac21, H2ac23, Gm3508, H4c16, H2ac10,
Rps11-ps5, GM9817, H2bc8, AC132444.6, Zfp980, Gm42785, Gm12669, Rpsa-ps10, GM20388, Zfp65, Rpl12-ps1, H3c13, Gm17771, H4c6, Rpl5, Zdhhc21, Rps6-ps4, GM11518, H4c8, GM20503, Akap9, Ccdc7b, GM21750, Gm4374, Gm12715,
Rps13, Gm28635, Gm4459, Gm5148, Gm14017, Gm10356, Fmo1, Rps3a3, Gm11512, Gm8956, Hexd, Rpl14-ps1, Aldh1a3, Gm4202, H2ac18, Arhgef40, Gm5776, Rps2-ps6, Taf9, Sap18, Alpk2, Klhl9, Loxl2, H2bc18, Gm5576
